Organism: Mus musculus
Source: Enrichr library RNAseq Automatic GEO Signatures Mouse
Set type: genes differentially expressed between conditions of a GEO RNA-seq study

Up-regulated or higher (250):
1700001J11Rik, 2310003L06Rik, Actb-ps1, Adprhl1, Akap7, Alox15, Amd-ps3, Apoe, Apol7e, Arnt2, AW822252, Baiap3, BC048546, Bcat1, Bhlhe41, Blvrb, Btbd19, C1qc, C5ar2, Calb1, Cand2, Card19, Ccl4, Ccr3, Cd160,
Cd28, Cd300ld3, Cd33, Cd3d, Cd3e, Cd3g, Cd69, Cd79a, Cd79b, Cd8a, Cd96, Cebpb, Chpt1, Chst13, Cma1, Cox6a2, Cpa3, Crtam, Csf2, Cxcl13, Cyp26a1, Cyp7a1, Cyrib, Dapl1, Dmtn,
Dok3, Dynlt2b, Ebf1, Eml5, Entrep3, Eomes, Hlf, Ets1, Fam169b, Fam20c, Fasl, Fcer2a, Fcgbpl1, Fcna, Fermt1, Foxn1, Frmd3, G0s2, Galnt17, Gapdh-ps16, Gfi1, Gimap1, Gimap3, Gimap4, Gimap5,
Gimap6, Gimap7, Gimap8, Gimap9, Gm11225, Gm11346, Gm14125, Gm19087, GM20678, Gm28053, Gm28693, Gm2907, Gm29293, Gm44945, Gm6749, Gm8220, Gm8369, Gna12, Gngt2, Gpr149, Gpr174, Hecw2, Hnmt, Hscb, Hspbp1,
Hspd1-ps4, Icam2, Igfbp4, Ighd, Igkc, Igkv1-110, Igkv2-137, Igkv9-120, Iglc1, Iglc2, Iglc3, Iglv1, Ikzf3, Il2rb, Il4, Il9r, Irf2bpl, Itga6, Itgad, Itgax, Itsn1, Izumo1r, Jam2, Klra1, Klra13-ps,
Klra4, Klra6, Klra7, Klra8, Klra9, Klrb1c, Klrc1, Klrc2, Klrd1, Klre1, Klrg1, Krt222, Lat, Lax1, Lck, Lef1, Lhx4, Lpcat2, Ly6a, Lynx1, Maml2, Man1a, Marchf11, Marco, Meiob,
Mfsd1, Mgst2, Mrpl39, Mrps26, Ms4a1, Ms4a4b, Ms4a6b, Mycn, Ncr1, Ndufb2, Nkg7, Nol3, Nsg2, Nutm1, Or12e1, Or5h17, Pard6g, Pate4, Pear1, Pecam1, Penk, Phactr3, Phkg1, Pik3c2b, Plac8,
Plcb4, Pou2af1, Pou2f2, Ppbp, Ppp1r16b, Ppp3cc, Prex2, Prg4, Prr15, Prtn3, Prxl2b, Ptchd4, Ptprcap, Ptx4, Pus7, Pycr2, Rab28, Ranbp9, Retnlg, Rflnb, Rgcc, Rnf125, Rnf138, RP23-296K6.1, RP23-442K7.4,
Rpl12, Rpl22l1, Rpl3l, S100a8, S100a9, Sack1e, Sall3, Samd3, Satb1, Scn1a, Selp, Sephs2, Septin1, Serpinb2, Sh2d1a, Shisal1, Skap1, Skint1, Slit2, Slitrk4, Slpi, Slx1b, Snx18, Sprr2a2, Spry2,
Stc1, Stk36, Stox2, Tcf7, Tfec, Tg, Thy1, Tmem243, Tnfsf15, Tnik, Tpsb2, Trac, Trbc1, Trbc2, Trdc, Trdv4, Tspan4, Upp1, Vmn2r26, Wnt2, Xcl1, Xlr3c, Zfas1, Zfp600, Zfp988

Down-regulated or lower (250):
Zfp638, Ccr2, Map3k14, Stag2, Tnip2, Rab8b, Csf2rb, Spcs3, Coro7, Tnpo3, Mtmr6, Entpd7, Ndrg3, Slc29a3, Rps6kc1, Kctd11, Hyou1, Cacna1d, Ikzf5, Sdha, Uspl1, Tulp1, Gga3, Ltn1, Virma,
Pygb, Taok3, Sdccag8, Pan2, Arhgap26, Tkt, Abca9, Ticam2, Tenm4, Surf4, Psmd2, Rps27a-ps2, Brd2, Nol8, Cnppd1, Cpt1a, Mrc1, Myo1c, Fbxo38, Vps8, Ipo5, Atg13, Prr5l, Nap1l4, Slc41a2,
Polr3b, Gm5431, Rnase2a, Lrrk1, Rassf4, Nucb2, Copa, Magt1, Kcnab2, Tes3-ps, 2700049A03Rik, Rab5b, Sidt2, Alpk1, Uso1, Eef2, Aco1, Phkb, Ctnna1, E2f1, Unc45b, Madd, Gmppb, Pik3cd, Dnajc3,
Fasn, Acly, Atp7a, Gaa, Rpn2, Mmachc, Surf6, Bcorl1, Tlr12, Uggt1, Hmgcr, Mybbp1a, Ldlr, Far1, Klhl18, Mgat1, Oat, Casp3, Dlst, Psd4, Spop, Tbc1d15, Lpin2, Agpat4, Gabpa,
Aph1b, Fn1, Golm1, Tgoln1, Gvin3, Adam8, Pbxip1, Pgm3, Gfpt1, Cnnm4, Sec61a1, Mis12, Hdlbp, Anpep, Os9, Plekhb2, Bsdc1, Tmem170b, Zfp263, Edem1, Cd226, Itgb2, Sft2d2, Cd300ld5, Baz2b,
Ccpg1, Tom1l2, Wrn, Ptprc, Net1, Lclat1, Dock2, Arfgap3, Mmp19, F7, Nlrx1, Nhsl2, Ncs1, Atxn3, Idi1-ps1, Sil1, Mical1, Pdxk, Rp2, Polr2b, Eif3a, Dnajc14, Sec24c, Mbnl1, Ddx10,
Nnt, Tmx3, Sec24d, Hspa13, Zfp280d, Tmem127, Pdia6, Spryd3, R3hcc1l, Lmf2, Smc1a, Shtn1, Pggt1b, Plekhn1, Zfp445, Krt80, Myo1g, Zc3h7a, Flna, Nucb1, Znfx1, Nckap1l, Usp5, Bub1b, Ogdh,
Pias3, Ddb1, Arhgef6, Atp6ap1, Gm2a, Armcx3, Samd9l, Il12b, Tyk2, Ilf3, Nup188, Eps8, Mlec, 9930111J21Rik1, Pdia4, Styx-ps, Hltf, Hivep2, Ascc2, Supt5, Srp54a, Exoc2, Lnpep, Ercc6l, Calu,
Xbp1, Usp8, P3h2, Slc5a3, Arhgap18, Nup210, Tlr8, Tmed9, Leprot, Cyp51, Stat6, Copg1, Slc39a7, Hk1, Cyth4, Tuba1a, Ganab, Stim2, Dcp1a, Elmo2, Aldh9a1, Gpbp1, Man2b1, Lifr, Rfwd3,
Septin9, Tut1, Ints4, Cd209c, Xdh, Srp72, Il1rl1, Ccdc47, Ptgir, Rin3, Nbas, Nfam1, Psap, Myo1f, Abcd1, Pja2, Fosl2, Abca3, Itgam, Stom, Ddi2, Stt3a, Cdk5rap3, Copb2, Gpr108

Gene list: Xbp1-Deficient Ovarian Cancer-Associated Dcs GSE68472 1
Study: GSE68472
